# formaldehyde 712 rat GSE7002 sample 3536

Organism: Rattus norvegicus
Source: Enrichr library Drug Perturbations from GEO
Set type: genes differentially expressed after treatment with a drug or compound
Resource: http://www.ncbi.nlm.nih.gov/geo/

Up-regulated or higher (351):
Nfkbia Rnase3 Mup18 Astn1 Glrx Cidea Gask1b Pitx2 Fmo1 Kcne4 Tfrc Clmp Thbd Tm4sf1 Igf1 Mgp Npl Ca2 Ttc23 Arl15 Slco1c1 LOC687839 Wnt5b C1qa Krt7
Timp3 Gpx8 Col6a3 Apobec1 Depdc1 Fam25a Igfbp7 Aoc3 Igfbp6 Slc5a5 Ddr2 Maff Frrs1 Upk3bl1 Mal Eng Prelp Fgl2 Gzmc Plvap Lmcd1 Cartpt Serping1 Rell1 Col4a1
Lysmd2 Scpep1 Bnc2 Cyyr1 Itgbl1 Grem2 Pde3b S100a7l2 Shisa3 Kcnn4 Lum Slc39a8 Slc34a2 Ldlrad4 Fez1 Msx1 Bcar3 Uts2r Thy1 Cldn11 Errfi1 Eva1b Clec14a Grem1 Itga11
Klf9 Mia C1s Ogn Rgs2 F5 Avpi1 Alx1 Tmem252 C1qtnf3 Lgals7 Crispld2 Lpar1 Tff2 Acvrl1 Ddit4 Mustn1 Mfap2 Emcn Fhl2 Arg1 Fam180a Cldn1 Thbs2 Tmsb15b2
Adamts5 Fbn1 Myl9 Dnase1 Obp2b Ccn2 C1qb Scara3 Nol3 Clec10a Folr1 Rps4x-ps13 Bmper Clec11a Pdk4 Calb1 Ccl20 Slc6a15 Adgrl4 Tcim Bmp4 Steap3 Slc31a2 Tmem171 Cyp1b1
Acta2 Ca6 Ctrc Plet1 Htra1 Slc39a4 SLCO1A2 Ggt1 Palld S100a4 Upp1 Coxfa4l3 Srpx2 Zfp521 Prss32 Ciapin1 Ppp1r14a Slc9b2 Hmx1 Col8a1 Col16a1 Cdkn1c Enpp2 Lgals1 Gzma
Ppic Dysf Col9a3 Ambn Tnmd Aard Lims2 Aqp1 Lyve1 Obp3 Cib2 Pbsn Mme Plcb1 C4a Moxd1 Angptl4 Kctd14 Tnn Pllp Ecrg4 Cd86 Reck S100g Scara5
Rgs5 Bdh2 LOC363306 Pim3 Mfap4 Maf Cxcl13 Tnc Fxyd2 Podnl1 Cd69 Ctss Csap1 Bhlha15 Bend5 Clcnkb Aspn Plp1 Tagln Wfdc1 Loxl1 Slc25a15 Lama3 LOC100365207 Nid1
Sectm1b Cwh43 C13h1orf116 Klk1 Rasl11b Clec4a Inhca Epdr1 Tek Fndc1 Dcn Depp1 Col6a2 Pdpk1 Synpr Otulinl Lama4 Col6a5 Rarres2 Fat4 Clca2 Bnc1 Tmem204 Cd99 Csn3
S100b Dlx1 Cldn5 Mxra8 Amelx Mup5 Lipf Gpr15lg Mmrn1 Srpx Azgp1 Ocm C1qc Gdf10 Dmbt1 Clec4a3 Gadd45g Lrrc15 Asgr2 Lcnl Slc40a1 Bmp5 C1qtnf5 Cpxm1 Qki
Fn1 Hsd11b2 Bsnd Sgk1 P2ry12 Abcg2 Psca Ccdc80 Stab1 Ripk3 Mog Septin4 Cilp2 Snorc Rimklb Mup4l1 Igsf10 Prss27 Clca4 Bex4 Nectin3 Ly96 Fstl1 Sparcl1 Casp1
Vcam1 Ctsk Postn Itga1 Rgs10 Mbp Col10a1 Nts Rd3l Chrdl1 Gulp1 LOC689723 Rbms1 Ltbp1 Rgl1 Clic2 Kcne1 C1qtnf2 Nkd2 Tfpi2 Adap2 Sdcbp2 Arhgef25 Vtn Col5a3
Sack1d Sval2 Ppp1r3c Asgr1 Fa2h Tspan4 Lrg1 Wif1 Col8a2 Pdgfrl LOC100362543 Opalin Nrg4 Cpxm2 LOC259245 Iapp Prss23 Rgcc Sgcg Mrc1 Nnt Cavin2 LOC100912470 Aebp1 Col4a2
Pxdc1 Mobp Foxq1 Olfml1 Fmod Aspa Snai1 Rapgef4 Colec12 Tpd52l1 Oas1a Pcdhb9 Lypd8 Fbp1 Syndig1 Vwf Col3a1 Per1 Fblim1 Abcc9 Penk Clca4l Tsc22d3 Piga Gpnmb
Aass

Down-regulated or lower (249):
Abcd2, Ace2, Acsl6, Acta1, Actn3, Alas2, Alox15, Amigo1, Atf5, Atp2a1, Aurkb, Avp, Bpifb1, Bpifb4, Bpifb6, Brsk1, C3, C9, Cabs1, Calcb, Camp, Casq1, Cc2d2a, Ccdc17, Ccdc40,
Ccno, Ccp110, Cdc25b, Cdhr1, Cdhr4, Cend1, Cfap184, Chga, Chi3l1, Cirbp, Ckm, Ckmt2, Clca1, Cldn2, Clstn2, Cnfn, Cntn4, Coil, Col22a1, Cox6a2, Cpm, Cpne2, Ctxn1, Cxcl6, Cyp1a2,
Cyp2g1, Dclk3, Defa5, Defb4, Dhrs9, Dnaaf3, Dnah1, Dnah7, Dpys, Drc1, Drc11, Drd2, Ebf2, Ebf3, Edn1, Eif5a2, Elavl4, Elovl4, Eml2, Emx2, Endou, Epha5, Ereg, Fabp7, Faim2,
Fam227a, Fgf12, Fut1, Gabrp, Gca, Gdap1, Gdf11, Ggt7, Glb1l2, Gnal, Gnao1, Gng8, Gpx6, Gramd1c, Grik5, Gtse1, H2bc21, Hemgn, Hnf1b, Hspa4l, Igh-6, Igsf8, Il1a, Il1b, Inhbb,
Iqub, Kcnh4, Kctd11, Kif3a, Klk10, Krt17, Krt24, Lhx2, Lingo1, Lingo2, LOC100361349, LOC100361455, Ano2, Iglc1, LOC102551114, LOC100363606, Trnp1, LOC100911285, Lypd8l1, Serpina3l, Bcl7a, Pierce2, Lpcat4, Lrp2, Lrrc24,
Ly6g6c, Mab21l1, Mamdc2, Manea, Map1b, Map3k1, Map3k14, Map3k19, Mapk10, Mapk15, Mb, Mcf2l, Mcpt8, Mcpt8l2, Mlf1, Mslnl, Mtmr7, Muc5ac, Myl1, Myl11, Myom2, Myoz1, Nap1l5, Ncam2, Neurod1,
Nhlh1, Nipsnap2, Nsg2, Olfm1, Or7a38c, Omp, Pacrg, Pcdh8, Pcdha2, Pcolce2, Pcp4l1, Pgam2, Pgbd5, Phospho1, Phtf2, Pitx1, Pkia, Plekhb1, Plk4, Prg2, Prph, Np4, Pvalb, Rab6b, Ratnp-3b,
Rbm11, Rbm38, Rdh12, Resp18, Rfx2, Jhy, Cplane1, Cracd, Taf4b, RGD1564318, Lce3fl1, Liat1, Rgr, Rgs7, Zfp26, Rnf182, Rprm, Rsad2, Rtn1, Rtn4rl1, S100a5, S100a8, S100a9, Sall1, Saxo4,
Sbsn, Scg3, Scgb1a1, Scn3a, Scn3b, Scn4b, Sdr16c5, Sec14l2, Serpina3n, Shank3, Sinhcaf, Slc17a6, Slc38a4, Slc45a1, Slc4a1, Slurp1, Snca, Sox11, Spef2, Spock1, Stmn2, Stmn3, Stom, Sult4a1, Syt4,
Tcap, Tchh, Tekt2, Tekt3, Tekt4, Tex15, Tgm1, Thnsl1, Tmcc2, Tmem213, Tmod1, Tmod2, Tnfrsf21, Tnnc2, Tnni2, Tnnt3, Ttll3, Tubb2b, Ube2o, Uchl1, Wdr17, Xiap, Zcchc18, Zdhhc23

Study: GSE7002
